OTUD5
Homo sapiens, CM4AI KOLF21J CRISPRi Gene Perturbation Atlas, Harmonizome

Up-regulated genes (198):
ACKR1, ACTL10, ADAD2, ADGRA1, ADORA1, AGPAT4, ANKRD34A, APOL1, ARHGAP18, ATP5F1E, AURKB, BAAT, BHLHA9, BLOC1S2, BMX, BNIP5, BRCA1, BTC, C10orf90, C11orf87, C13orf46, C20orf144, C2CD4D, CA13, CAMTA1,
CASP4, CBLB, CBY2, CCDC196, CCDC198, CCDC83, CCL27, CCNI2, CD274, CEND1, CENPI, CEP295NL, CH25H, COA7, COL19A1, COPZ2, CPLX4, CRYBA1, CXCL13, CYP4A22, CYP4B1, DDC, DDI1, DDX53, DLL4,
DNAI7, DRC1, DYDC2, EFCAB3, EPO, ERLN, ERMN, ESPNL, F2, FABP12, FAM90A26, FGF7, FOLR3, FYB1, GDNF, GFI1B, GFRA2, GH2, GJB1, GJB3, GNAT1, GOLGA8N, GP1BA, GPX4, GRK7,
HBG1, HRG, HTR1D, HTR2A, HTRA2, HTRA4, IL23R, IL33, IRAG2, ITGA11, IZUMO3, JOSD2, KCNH1, KCNH3, KCTD4, KCTD9, KLHL1, KLK3, LCN1, LIME1, LORICRIN, LRRC15, LRRC31, LSMEM2, LST1,
MAP3K7CL, MAPK11, MAPK14, MBD2, MEIOSIN, MINAR2, MS4A13, MTX2, MYOC, NDRG1, NFKB2, NIFK, NME8, NPIPB9, NT5C1B, NXPH2, OR10G8, OR14A2, OR2B11, OR52K1, OSTC, OXER1, P2RX7, PAX3, PCDHA11,
PCDHA2, PCDHGA9, PCDHGC3, PI16, PIGW, PLCD4, PMP22, POTEF, POTEI, PRAP1, PSG8, PTPRH, PXT1, RAB7A, RAD21L1, RIBC2, RNASE11, RNF17, RPEL1, RPL13A, RPRD1A, RPS12, RTBDN, RXRB, SAMD11,
SAMD15, SELE, SERPINB8, SH2D6, SIGLEC9, SLC12A3, SLC25A47, SLC34A3, SLC7A9, SMIM45, SOWAHA, SOWAHB, SOX14, SPATA31F1, SPATA31G1, SPATA9, SPATC1, SPEF1, STRIT1, SUN5, TAL2, TAS2R13, TASOR2, TBC1D17, TBX22,
TEKT2, THOC3, THSD1, TMA7, TMEM52B, TMPRSS4, TNFRSF19, TNIP3, TRMT11, TSHZ1, TUBA3D, USP26, USP37, UTS2R, VTA1, WDR89, WFDC11, ZAR1, ZNF503, ZNF556, ZNF701, ZSWIM7, ZWINT
